# genistein-6194

Organism: Homo sapiens
Source: Harmonizome dataset CMAP Signatures of Differentially Expressed Genes for Small Molecules
Set type: small molecule perturbation
Association: gene-small molecule associations by differential expression of gene following small molecule perturbation
Measurement: gene expression by microarray

Increased expression (99):
- ACADS (acyl-CoA dehydrogenase short chain)
- TRH (thyrotropin releasing hormone)
- GGA3 (golgi associated, gamma adaptin ear containing, ARF binding protein 3)
- APOL2 (apolipoprotein L2)
- CACNG1 (calcium voltage-gated channel auxiliary subunit gamma 1)
- CPA2 (carboxypeptidase A2)
- ABHD2 (abhydrolase domain containing 2, acylglycerol lipase)
- PDLIM4 (PDZ and LIM domain 4)
- DST (dystonin)
- CHST1 (carbohydrate sulfotransferase 1)
- GPD2 (glycerol-3-phosphate dehydrogenase 2)
- ARHGAP44 (Rho GTPase activating protein 44)
- GAD2 (glutamate decarboxylase 2)
- SNCA (synuclein alpha)
- LMTK1 (lemur tail kinase 1)
- USH2A (usherin)
- BTRC (beta-transducin repeat containing E3 ubiquitin protein ligase)
- SLC26A10P (solute carrier family 26 member 10, pseudogene)
- KCNMA1 (potassium calcium-activated channel subfamily M alpha 1)
- RGS4 (regulator of G protein signaling 4)
- ANK2 (ankyrin 2)
- DMC1 (DNA meiotic recombinase 1)
- CCL27 (C-C motif chemokine ligand 27)
- SLC7A9 (solute carrier family 7 member 9)
- TNKS (tankyrase)
- SCN5A (sodium voltage-gated channel alpha subunit 5)
- AREG (amphiregulin)
- PGGHG (protein-glucosylgalactosylhydroxylysine glucosidase)
- RBMS3 (RNA binding motif single stranded interacting protein 3)
- PDE4DIP (phosphodiesterase 4D interacting protein)
- PTPN22 (protein tyrosine phosphatase non-receptor type 22)
- KLHL1 (kelch like family member 1)
- SPDEF (SAM pointed domain containing ETS transcription factor)
- LMF1 (lipase maturation factor 1)
- MRNIP (MRN complex interacting protein)
- CHN2 (chimerin 2)
- DNAJC1 (DnaJ heat shock protein family (Hsp40) member C1)
- AAGAB (alpha and gamma adaptin binding protein)
- LILRA5 (leukocyte immunoglobulin like receptor A5)
- DUSP26 (dual specificity phosphatase 26)
- NR4A3 (nuclear receptor subfamily 4 group A member 3)
- ICOSLG (inducible T cell costimulator ligand)
- THBS1 (thrombospondin 1)
- JPH3 (junctophilin 3)
- AGAP2 (ArfGAP with GTPase domain, ankyrin repeat and PH domain 2)
- DPEP2 (dipeptidase 2)
- CREM (cAMP responsive element modulator)
- RBBP4 (RB binding protein 4, chromatin remodeling factor)
- ARHGEF16 (Rho guanine nucleotide exchange factor 16)
- ARG1 (arginase 1)
- COL1A2 (collagen type I alpha 2 chain)
- LZTS3 (leucine zipper tumor suppressor family member 3)
- OR1D2 (olfactory receptor family 1 subfamily D member 2)
- TK2 (thymidine kinase 2)
- ARSL (arylsulfatase L)
- IGL (immunoglobulin lambda locus)
- VSNL1 (visinin like 1)
- AQP2 (aquaporin 2)
- LEPR (leptin receptor)
- TCF3 (transcription factor 3)
- DVL2 (dishevelled segment polarity protein 2)
- COL1A1 (collagen type I alpha 1 chain)
- MOBP (myelin associated oligodendrocyte basic protein)
- SEZ6L (seizure related 6 homolog like)
- CILP (cartilage intermediate layer protein)
- KIAA0513 (KIAA0513)
- REG1B (regenerating family member 1 beta)
- ZFAND5 (zinc finger AN1-type containing 5)
- PLA2G4C (phospholipase A2 group IVC)
- HPCAL4 (hippocalcin like 4)
- HBP1 (HMG-box transcription factor 1)
- PBXIP1 (PBX homeobox interacting protein 1)
- PAX8 (paired box 8)
- ALDOB (aldolase, fructose-bisphosphate B)
- SIPA1L1 (signal induced proliferation associated 1 like 1)
- KYNU (kynureninase)
- NNMT (nicotinamide N-methyltransferase)
- FDXR (ferredoxin reductase)
- IFNA7 (interferon alpha 7)
- RASAL2 (RAS protein activator like 2)
- TESPA1 (thymocyte expressed, positive selection associated 1)
- RASGRP2 (RAS guanyl releasing protein 2)
- VPS13B (vacuolar protein sorting 13 homolog B)
- REC8 (REC8 meiotic cohesin complex component)
- EPB41L4B (erythrocyte membrane protein band 4.1 like 4B)
- NRCAM (neuronal cell adhesion molecule)
- ADAMTS7 (ADAM metallopeptidase with thrombospondin type 1 motif 7)
- FGD1 (FYVE, RhoGEF and PH domain containing 1)
- MBNL2 (muscleblind like splicing regulator 2)
- MST1 (macrophage stimulating 1)
- CSPG4 (chondroitin sulfate proteoglycan 4)
- BUD31 (BUD31 spliceosome associated protein)
- WFDC2 (WAP four-disulfide core domain 2)
- ZC3H13 (zinc finger CCCH-type containing 13)
- DDX51 (DEAD-box helicase 51)
- LAMP1 (lysosome associated membrane protein 1)
- SHMT1 (serine hydroxymethyltransferase 1)
- ZER1 (zyg-11 related cell cycle regulator)
- PIP5K1A (phosphatidylinositol-4-phosphate 5-kinase type 1 alpha)

Decreased expression (99):
- ZNF232 (zinc finger protein 232)
- PLPPR3 (phospholipid phosphatase related 3)
- DVL1 (dishevelled segment polarity protein 1)
- KLF11 (KLF transcription factor 11)
- SREBF1 (sterol regulatory element binding transcription factor 1)
- POLR1F (RNA polymerase I subunit F)
- MEFV (MEFV innate immunity regulator, pyrin)
- RTL10 (retrotransposon Gag like 10)
- CUX2 (cut like homeobox 2)
- ZNF76 (zinc finger protein 76)
- H2AC14 (H2A clustered histone 14)
- BPNT2 (3'(2'), 5'-bisphosphate nucleotidase 2)
- LOC202181
- FMO4 (flavin containing dimethylaniline monoxygenase 4)
- GABRB2 (gamma-aminobutyric acid type A receptor subunit beta2)
- MED9 (mediator complex subunit 9)
- ZNF493 (zinc finger protein 493)
- ICAM4 (intercellular adhesion molecule 4 (Landsteiner-Wiener blood group))
- SLC27A5 (solute carrier family 27 member 5)
- WDR43 (WD repeat domain 43)
- KIF1B (kinesin family member 1B)
- LOC100286895 (cell division cycle 27 homolog pseudogene)
- CHRNA10 (cholinergic receptor nicotinic alpha 10 subunit)
- SLC7A5 (solute carrier family 7 member 5)
- MBNL3 (muscleblind like splicing regulator 3)
- STK16 (serine/threonine kinase 16)
- TUT1 (terminal uridylyl transferase 1, U6 snRNA-specific)
- WDR3 (WD repeat domain 3)
- SLC1A3 (solute carrier family 1 member 3)
- APOL6 (apolipoprotein L6)
- GPR35 (G protein-coupled receptor 35)
- DEAF1 (DEAF1 transcription factor)
- FADS2 (fatty acid desaturase 2)
- PLCB3 (phospholipase C beta 3)
- FAM86B1 (family with sequence similarity 86 member B1 (gene/pseudogene))
- TERT (telomerase reverse transcriptase)
- GFOD1 (Gfo/Idh/MocA-like oxidoreductase domain containing 1)
- BAHCC1 (BAH domain and coiled-coil containing 1)
- RHBDF1 (rhomboid 5 homolog 1)
- PTPRS (protein tyrosine phosphatase receptor type S)
- MEGF8 (multiple EGF like domains 8)
- PARP16 (poly(ADP-ribose) polymerase family member 16)
- POM121L2 (POM121 transmembrane nucleoporin like 2)
- ADAMTS1 (ADAM metallopeptidase with thrombospondin type 1 motif 1)
- TCEA2 (transcription elongation factor A2)
- FOXRED2 (FAD dependent oxidoreductase domain containing 2)
- TXLNG (taxilin gamma)
- KLK5 (kallikrein related peptidase 5)
- NSMF (NMDA receptor synaptonuclear signaling and neuronal migration factor)
- POLR1HASP (POLR1H antisense, pseudogene)
- LIN7A (lin-7 cell polarity scaffold A)
- SH3TC1 (SH3 domain and tetratricopeptide repeats 1)
- CCNJ (cyclin J)
- SPP1 (secreted phosphoprotein 1)
- MTERF1 (mitochondrial transcription termination factor 1)
- PYCR3 (pyrroline-5-carboxylate reductase 3)
- DYSF (dysferlin)
- KCNMB3 (potassium calcium-activated channel subfamily M regulatory beta subunit 3)
- STAG3L4 (STAG3 cohesin complex component like 4 (pseudogene))
- AMT (aminomethyltransferase)
- RLIG1 (RNA 5'-phosphate and 3'-OH ligase 1)
- CTAGE9 (CTAGE family member 9)
- FJX1 (four-jointed box kinase 1)
- TAF15 (TATA-box binding protein associated factor 15)
- MOSPD3 (motile sperm domain containing 3)
- KCNN2 (potassium calcium-activated channel subfamily N member 2)
- DKK2 (dickkopf Wnt signaling pathway inhibitor 2)
- TMEM254 (transmembrane protein 254)
- MOCOS (molybdenum cofactor sulfurase)
- KLHL26 (kelch like family member 26)
- TRAIP (TRAF interacting protein)
- ATAD3A (ATPase family AAA domain containing 3A)
- ZHX2 (zinc fingers and homeoboxes 2)
- LRFN4 (leucine rich repeat and fibronectin type III domain containing 4)
- STBD1 (starch binding domain 1)
- DDN (dendrin)
- QTRT1 (queuine tRNA-ribosyltransferase catalytic subunit 1)
- SOX12 (SRY-box transcription factor 12)
- FSTL3 (follistatin like 3)
- ANXA3 (annexin A3)
- KCNK5 (potassium two pore domain channel subfamily K member 5)
- INO80D (INO80 complex subunit D)
- INHBE (inhibin subunit beta E)
- TRIM58 (tripartite motif containing 58)
- WWC2 (WW and C2 domain containing 2)
- COL15A1 (collagen type XV alpha 1 chain)
- ZNF667 (zinc finger protein 667)
- CDK20 (cyclin dependent kinase 20)
- ARMC6 (armadillo repeat containing 6)
- PRICKLE3 (prickle planar cell polarity protein 3)
- F8 (coagulation factor VIII)
- MAGEB2 (MAGE family member B2)
- CCZ1B (CCZ1B vacuolar protein trafficking and biogenesis associated)
- GPATCH2L (G-patch domain containing 2 like)
- KCNA3 (potassium voltage-gated channel subfamily A member 3)
- CDKL3 (cyclin dependent kinase like 3)
- LRP5 (LDL receptor related protein 5)
- CD1C (CD1c molecule)
- PPP1R3C (protein phosphatase 1 regulatory subunit 3C)
